Gene set: BRD-K08451418_5-(5,6-Dimethoxy-1H-benzimidazol-1-yl)-3-[[4-(methylsulfonyl)phenyl]methoxy]-2-thiophenecarboxamide_HA1E_6.0_h_10.0_um
Species: Homo sapiens
Database: Harmonizome dataset LINCS L1000 CMAP Signatures of Differentially Expressed Genes for Small Molecules
Set type: small molecule perturbation
Association: gene-small molecule associations by differential expression of gene following small molecule perturbation
Measurement: gene expression by L1000 assay

Increased expression (32):
ANXA1, BHLHE40, CA2, CAV2, CCL2, CD24, CXCL2, CXCL8, DDIT4, DUSP4, DUSP6, EDN1, EMP1, F3, FOSL1, GPRC5A, IER3, KRT14, KRT17, MT1E, MYC, NFKBIA, PLAU, PMEPA1, RELB,
RGCC, RHOB, S100A2, SERPINB2, SLC39A8, THBS1, XIST

Decreased expression (10):
RARRES1, EIF1AY, BEX1, CCNE2, TBC1D16, ADD3, MSRB2, SELENBP1, GAS1, ATP2A2
